Organism: Homo sapiens
Source: Harmonizome dataset LINCS L1000 CMAP Signatures of Differentially Expressed Genes for Small Molecules
Set type: small molecule perturbation
Association: gene-small molecule associations by differential expression of gene following small molecule perturbation
Measurement: gene expression by L1000 assay

Increased expression (120):
CGRRF1, H2BC7, CBLB, HMOX1, RIOK3, BCL2A1, ATF3, MCL1, DUSP1, F2RL1, ID2, HNRNPH1, GADD45B, SDC4, IER2, ICAM1, PSPC1, H2BC8, MIR22HG, CXCL8, RAD9A, ATP6V1G1, BIRC3, H2AC6, EFNA1,
EGR1, CCL4, HMGCR, CCN1, KYNU, IST1, NFATC1, JMJD6, CCNL1, H3C10, H2BC12, KHDRBS1, SLC2A6, PSAP, CMAHP, TXNL4B, BAG3, TNFAIP2, COL9A2, H1-2, H2BC12L, KLF10, PER2, VCAN, NFKBIA,
RLF, SYNGR3, SNHG32, CHIC2, 1060P11.3, NEU1, TICAM1, CHORDC1, SOX9, MCOLN1, SPINK2, ODR4, HSPH1, COMP, PROM1, N4BP2L2, FOSB, BHLHE41, GEM, ZBTB10, TEX10, RSRC2, NPC1, BRD8, TCIM,
ZFP36, CROCCP2, TPP1, ANXA5, TFAP2B, BCL3, CD55, RELB, CXCL3, PLAC8, CXCL2, NAA16, ARID4B, MAP1LC3B, HMGCS1, IER5, HOXA5, H2BC4, BST2, CADM1, DNAJB1, COL11A1, DDIT3, FADS1, SERPINB9,
PTGS2, IL6, HSPA6, TNFAIP3, HCAR3, MAOB, NFKBIE, COL10A1, PAN2, FOS, HSPA1A, H2BC5, GCH1, CRISPLD2, BCL6, CCL18, AKAP8L, TREM1, JUNB, LDLR

Decreased expression (99):
GPI, BCL11A, S100A8, HAMP, CST7, SH3BGRL3, PPP1R16B, GPM6B, DSP, EMP1, RAB11A, SOX4, ADD3, TBC1D16, MET, RHOB, CRABP2, IGL, TPD52L1, TUBB, TCF4, WASHC4, NPEPL1, HBB, ITGA6,
CACNA2D2, CAV2, EIF5A, KRT5, TBC1D9, TBCB, TMEM147, ARMCX2, AUTS2, EHBP1, DCLK1, COL3A1, MME, FCGBP, TGFBR2, NELL2, SLPI, CDKN1A, CCND2, ASPH, TPM4, ADIRF, JUP, LGALS3BP, AQP3,
SYT1, S100A6, MYO1B, TRIM22, ALDOA, PEBP1, SDC2, COL1A2, CA12, EFS, TFF1, AZGP1, CD24, POLR2I, JCHAIN, FGFR3, SLC39A6, MDFIC, ENG, CSTA, FAM3C, FABP5, GRWD1, BLNK, CAPNS1,
LASP1, FXYD5, NETO2, RPS6KA2, LUM, S100P, MPO, CCND1, GPNMB, PPP3CA, OLFML3, LRRC17, DCK, CLIC4, GATM, TACSTD2, PSD3, PCP4, ANKRD27, CXCL12, SLC2A10, YWHAE, ANXA1, SEL1L3

Gene list: BRD-U86922168_-666_HEPG2_6.0_h_10.0_um
